Organism: Homo sapiens
Source: Harmonizome dataset LINCS L1000 CMAP Signatures of Differentially Expressed Genes for Small Molecules
Set type: small molecule perturbation
Association: gene-small molecule associations by differential expression of gene following small molecule perturbation
Measurement: gene expression by L1000 assay

Increased expression (30):
ALDH1A1 ME1 CDKN1C ABCC5 LAMP5 SGK1 CST1 LDHB PPM1H SC5D TNFSF10 FADS1 AQP3 SGCE EMX2 CDK5R1 ADGRG2 1060P11.3 BTN3A2 PIGB PRKD3 SLC11A2 EML3 MINDY1 SLC1A1
ACAA1 LPAR1 NNT RGS2 RHOBTB3

Decreased expression (28):
- ALOX5 (arachidonate 5-lipoxygenase)
- AMIGO2 (adhesion molecule with Ig like domain 2)
- CA2 (carbonic anhydrase 2)
- CAV1 (caveolin 1)
- CD74 (CD74 molecule)
- EPAS1 (endothelial PAS domain protein 1)
- FLT1 (fms related receptor tyrosine kinase 1)
- GPNMB (glycoprotein nmb)
- IGL (immunoglobulin lambda locus)
- JCHAIN (joining chain of multimeric IgA and IgM)
- LOXL2 (lysyl oxidase like 2)
- LYZ (lysozyme)
- MATN2 (matrilin 2)
- MYBL1 (MYB proto-oncogene like 1)
- NES (nestin)
- NOTCH3 (notch receptor 3)
- PHLDA1 (pleckstrin homology like domain family A member 1)
- RGCC (regulator of cell cycle)
- RRS1 (regulator of ribosome synthesis 1)
- SDC4 (syndecan 4)
- SERPINE1 (serpin family E member 1)
- TENT4A (terminal nucleotidyltransferase 4A)
- TPM1 (tropomyosin 1)
- TSPAN7 (tetraspanin 7)
- VDAC1 (voltage dependent anion channel 1)
- WNT5A (Wnt family member 5A)
- YWHAZ (tyrosine 3-monooxygenase/tryptophan 5-monooxygenase activation protein zeta)
- ZNF706 (zinc finger protein 706)

Gene set: BRD-A13021932_BMS509744_HEPG2_24_h_3.33_um
